Cell-essential genes in a TP53 KO mutant background in HEK293-A, Mutation: TP53 (ETG:7157) KO
Homo sapiens, BioGRID ORCS

Authors screened for genes essential in a TP53 knock-out HEK293A cell line

Cells: HEK293-A (Embryonic Kidney Cell Line)
Setup: Timecourse, 21 Days, Mutation: TP53 (ETG:7157) KO
Phenotype: cell proliferation
Library: Toronto Knockout version 3 (TKOv3) (CRISPRn, knockout, Cas9)
Format: Pool, negative selection
Genes scored: 18053
Analysis: BAGEL
Study: Feng X (2022), PMID 35559673

Hits (2034):
BUB3, NUP50, CCT6A, RAN, PSMB7, RPL14, PRMT5, XPO1, GPN3, RRM1, RARS2, NOP58, CDCA8, EXOSC4, INTS11, HNRNPK, TBCA, MPHOSPH10, RPL11, POLR1B, DDX51, FTSJ3, PES1, EIF3F, POLR3H,
KTI12, WDR1, URB1, LRR1, MED30, QRSL1, WDR82, SF3B1, SSU72, RPS11, SNW1, PRPF38A, NOP16, MRM2, PSMG3, ALG1, RPS2, RPL10A, PSMC6, CDCA5, GTF3C5, ATP5F1B, IBA57, HSPA9, TRAPPC1,
THOC3, EIF3A, HSPA5, ELP5, PRPF8, SF3B3, CDC6, EIF2B1, PSMA4, GRPEL1, CLNS1A, CIAO2B, RPS3, RBM25, PSMA3, RRP9, NUP93, CPSF4, DUT, CCT8, SMU1, NCBP2, POLR2L, MRPL41, PRPF38B,
MRPS34, EIF5B, RANGAP1, STRAP, KPNB1, NDOR1, PLK1, ANAPC4, PSMB4, RPLP0, TXNL4A, PPP1R12A, PCBP1, ELOB, MTOR, TSR1, ZNF407, CFAP298, COPA, NAA50, CCT3, EIF3M, PSMD12, CENPM, HEMK2,
RACK1, GPN1, VARS2, TACC3, LTO1, VARS1, RPP21, EIF4A1, SRSF1, DHX33, INTS9, EIF3D, ISG20L2, IGF1R, PSMD2, RIC8A, SLC7A6OS, CENPW, MRPL44, NOL6, KRR1, SBDS, HNRNPU, CACTIN, TOMM22,
DDX46, SUPT6H, TRAIP, PSMA5, POLG2, SARS1, PSMB2, POP5, CSTF1, TPT1, WDR77, SF3B4, ACTR1A, DHX9, CDT1, NOC4L, NXF1, RAD9A, WEE1, POLR3K, POLR2D, NOB1, NUP133, THAP1, LCN10,
RPS9, MARS2, EIF3G, NDC80, SF3A2, DBR1, SNRPD1, WDR12, TCP1, MOCS3, CDC123, TRIT1, MRPL13, WDR33, DHX15, FARS2, SS18L2, MRPL15, NUP85, SUPV3L1, PFDN2, CPSF1, NOP2, SAE1, PDAP1,
TSEN54, DRD5, UQCRFS1, SLC35B1, OGT, EEF1G, TSFM, TFB2M, ALG2, ZNHIT2, KNTC1, UTP4, TUBG1, CCT2, TICRR, UPF2, EEF2, CIAO3, MED14, CENPI, MRPL28, PSMA6, HEATR1, SMC3, CKAP5,
RPL36, ATP2A2, LAGE3, NLE1, DDX11, NUP153, LSG1, LONP1, ACTR2, C1QBP, ILK, PUF60, ELP4, RFC3, AARS1, GPN2, FEN1, EIF3B, CDIPT, GTF2A2, NGDN, SYS1, CENATAC, LCN15, GINS2,
RTEL1, ABT1, LUC7L3, GNL3, DDX49, HDAC8, TINF2, MST1, POLR1A, PSMD7, MTG2, IPO13, MRPS23, MRPL57, BUD31, SHQ1, RPL30, LCN8, UTP3, POLR2C, RPL8, PTPN23, KDM2A, OIP5, HAUS3,
DYNLRB1, CHORDC1, FBL, DKC1, TBCB, SEC61A1, BANP, ROMO1, MSTO1, RIOK1, FARSA, CENPN, RNMT, NACC2, ATP5F1D, RPS23, CPOX, EIF6, POLR3B, CCDC86, DHX37, GPS1, TIMM10, ELP3, RTCB,
ARRDC1, PPP1R2, HINFP, NAA38, RRP1, TWNK, ORC6, NARS1, PSMD11, CDC37, EIF2S1, ATP5PO, TIMELESS, DHPS, TEFM, TLK2, PKMYT1, PSMB1, TUBGCP4, TRIM37, MIS18A, PSMC5, SACM1L, LCN1, SNRPD2,
NUP205, LSM2, HSPA14, NEDD1, HYPK, RRP7A, RUVBL1, CSE1L, COX5A, CDC27, PCNA, CTPS1, CENPC, BOP1, NDUFB10, CCT5, SART3, MAD2L2, ESPL1, SMNDC1, EEF1A1, TEX10, PDCD2, ADSL, IPO7,
RPS13, RBM17, NIP7, VMP1, RPL35, CDC45, TRAPPC11, DAP3, ATXN7L3, TIMM44, PRMT1, URM1, AURKAIP1, ETF1, CTC1, CCNK, MTREX, ATP6V1B2, RPL3, DHDDS, CDK11A, GMPPB, ELL, CTDNEP1, DDX23,
RPP30, RPP14, RPL18, EIF3J, PMPCA, SMC4, AFG3L2, DCTN5, NSF, TRAPPC4, DYNC1I2, SYMPK, ALYREF, YRDC, SDE2, ACTR3, PHB2, COPB1, GEMIN8, SRSF3, COASY, UBE2M, ANAPC2, ZBTB11, MBD6,
DAD1, SNRNP200, EIF2B5, CCNH, DONSON, CCT4, PPP1R8, ACTR10, PSMB5, MVD, GET1, KHDC4, PNPT1, LARS2, FBXO5, RHOA, DDX59, PPP4C, COX7C, RRN3, NUDC, ENO1, THOC7, PDCD11, STT3A,
DSCC1, PAQR4, RNF113A, AFG2A, MTRF1L, ELP6, ATP6V1A, SUPT16H, PSMA2, CPSF3, AIFM1, IARS1, RNF8, PSMA7, RPL38, PRPF3, DDX41, RPL18A, TEDC1, RMP24, NUS1, RAD21, DIDO1, PSMD4, RNGTT,
TMEM258, POLD2, SNRNP27, RPL7, DDB1, TPX2, UBE2I, KPNA2, UTP11, SEPSECS, U2AF2, TEKT4, METTL3, EIF2B3, RPL23, DPH3, AHCY, NVL, MRPS11, RABGGTB, MYC, RPS5, DNAAF10, CHCHD4, CWC22,
WDR24, IMP4, HAUS1, DDX24, WBP11, RRM2, KAT2A, CDK1, CTCF, RAD51, KIF2A, CDCA3, OSBP, RCL1, VPS29, PABPN1, SAMM50, PSMC3, U2AF1, METTL1, ZNF207, QARS1, MAK16, RPL27A, SMS,
POLRMT, CDC5L, CDC73, HSPA8, CEBPZ, CCNA2, MRPL12, NCAPD2, SDAD1, PRORP, UTP6, MRPS16, ECD, CHTF8, RBBP4, FARSB, DNAJA3, PHAX, MED26, MED24, MRPL45, NCKAP1, AASDHPPT, WDR5, NAPA,
MRPS18B, RRS1, SF3B5, GPKOW, NAA25, MRPL33, MRPS2, SPOUT1, LSM3, RPL4, DCTN2, ALG13, PSMB3, TUBB, SOD2, ATP6V0C, CHERP, ARCN1, CDC16, SAP30BP, TDG, TAF13, PGD, RPS25, SRP19,
SNAPC4, NSMCE3, RANBP1, EIF4G1, MRPL14, UTP20, EWSR1, WDR46, EIF4A3, ZNF574, ERH, TOP1, RPP40, SRP14, POLR3C, DNAJC22, LMNB1, XRCC5, EGFL7, CFAP410, TRAPPC8, NUP58, NAB2, WDR18, CPSF6,
CDK7, RPP25L, TOMM70, PTPA, AATF, BRF1, MFAP1, TONSL, RPSA, MASTL, NAA30, DDX21, ARF4, LSM6, POLR2G, FAU, WAPL, EIF3I, NUP98, NUF2, SRBD1, HAUS4, GATB, CDC26, COPS5,
SPC25, EIF3E, CHAF1B, CENPO, MED6, TDP2, RMP64, PPIL4, DPAGT1, EXOSC2, POLE2, CINP, ATL2, CHAF1A, KIF18A, SLC34A3, RHOT2, GTPBP8, IMPDH2, RPE, NXPH4, HNRNPH1, ASH2L, TPI1, MMS22L,
PDCL, PCID2, PPP1R15B, SSRP1, TAF5, RBX1, SNUPN, SMG7, NOL11, UQCRH, EXOSC5, ENTPD2, TPR, TRAPPC3, ZNHIT3, PSMG1, SNRPA1, MRPL53, SRSF7, DDX55, NDUFB7, HSD17B10, ZSWIM8, RPA1, RPS18,
GLE1, DNM1L, MCM10, BYSL, EXOSC7, TTC27, PLEKHG4B, CASC3, COPS6, NOL9, NELFCD, MED13L, DND1, UTP23, WRAP53, MCMBP, MRPS18C, MRPL39, PSTK, UBE2S, DIS3, ELP1, ACTL6A, SAP18, RPTOR,
MRPL21, SPCS2, NPAT, NOL10, TFAM, NUP88, CDC7, RPS15A, NDUFA13, TRMT112, TSLIG3B, UBA3, SF3A3, UBA52, CDK12, CDK9, CNPY2, FNTB, HMGCS1, NAE1, MIPEP, POLR1C, KIN, GINS3, KLHL15,
GLRX5, BRD8, RACGAP1, AFDN, BORA, DTL, GUK1, PRPF40A, DNLZ, REV3L, NAA20, RPA2, SLC22A31, ZFX, RIOK2, KIF11, AFG2B, KANSL1, RAD51D, ZFC3H1, THG1L, TAF12, UPK3BL1, CSTF3, TRA2B,
SRPRB, EIF5AL1, NOP9, MCM4, NOC3L, THOC1, BAK1, COL5A1, PELP1, GTF2H3, DMAP1, NUTF2, FXN, RNF168, PIGM, PPAT, HYOU1, RRP12, MRPL17, TAF8, CNOT3, TUBGCP3, NOLC1, MRPL37, G6PD,
UROD, RPF2, NUP54, KANSL2, RAE1, SMG1, MRPS12, DSN1, SEC16A, PSMD14, SART1, PRPF4, PLK4, DNAJC17, VIRMA, HUS1, NDUFAB1, PLRG1, PAXBP1, NDUFB9, LARP4, PAFAH1B1, WDR74, EXOSC3, MED17,
KARS1, MTPAP, TMED2, NHP2, NDUFS2, DDOST, SHOC2, GID8, ZC3H10, NUP214, SF3B2, RHBDL1, ABCF1, CIAO1, MRPL38, CYC1, TUBE1, JMJD8, ATP5F1A, PCF11, NUDT21, THOC2, RFC2, TMEM151A, SNRPF,
RPRD1B, LIN7C, DIPK1B, EIF1, NAA40, CCT7, POLR2H, NXT1, CCDC137, RTTN, COG8, IRS2, YTHDC1, ISCU, MRPS30, WDR43, NUFIP1, HAUS8, LCN6, ATP6V1D, NOP14, TIMM50, XPO5, ANKRD49, DDX56,
RPS14, NSL1, CUL2, HMGCR, ARMC7, CRCP, GTPBP4, PMVK, UBTF, NARS2, DDX3X, GATC, CPSF2, PTP4A2, RPL34, EIF3H, ERCC2, DHX8, MED18, ZCCHC9, LETM1, CENPT, NONO, IGF2BP1, SNAPC2,
DCAF15, NRARP, BANF1, ANAPC11, TARS2, OPA1, NCAPG, YARS1, SNRNP40, ELAC2, DDN, LIAS, ILF2, RNPS1, CENPK, NSMF, GEMIN5, RNASEK, PI4KA, CFL1, SLC25A33, DDX6, TEDC2, IMP3, TAF7,
SYVN1, THOC5, CHEK1, ARX, BPTF, VPS28, PNN, MZT1, RPL13, EIF2S3, RBBP5, SCFD1, RPL35A, UAP1L1, PARS2, EXOSC8, RDH5, MPRIP, ABCC6, WDR75, RPS19, H2AZ1, ANKLE2, MED21, TSEN2,
RAB1B, IPO9, CBLL2, ELP2, RPL27, GRB2, DCTN3, RABGGTA, CTNNBL1, POLD3, SETD1A, PREB, TUFM, USP10, MRPL35, NGRN, EIF2B4, CDC40, NRF1, NUP43, GTF2E2, C19orf25, GALK1, POLR3A, NAA10,
EIF4B, INTS3, TBP, RPL28, RNF4, RUVBL2, RPA3, ZPR1, AURKB, HES3, TOMM40, FLYWCH1, RPN1, AAMP, ATP5ME, DDX10, COX5B, PPP1CB, FECH, XRCC6, MCM2, ANAPC1, INTS4, TIMM22, TARDBP,
LARS1, ARF1, TOE1, SRP9, DPP7, DARS2, CCNC, MIS18BP1, CUL1, YPEL5, NDUFB11, DDX27, VPS13D, EIF4E, INTS15, TFB1M, TUBD1, EFL1, GARS1, GAPDH, PNPLA7, NAA35, RHOF, DNAJC11, SNRPE,
PDCD5, HSP90AB1, UBR4, SF1, PSMA1, MRPS14, RAD51C, WARS2, TAF1C, ANTXRL, RBM39, ARHGEF17, NKAPD1, SHLD2, XPOT, MRPS6, POMT1, RANBP9, DLD, POLR2B, ARL2, PIERCE1, FAIM2, MRPL2, RPRD2,
GTF3C3, DNAJC14, SMARCD1, FBXL5, NUDT4, NCBP1, LARP1, PTCD3, CHCHD1, INTS5, SCO2, DYNC1LI1, CTDP1, IFRD2, MRPS10, PRPF39, CTDSP2, PCYT1B, SEPTIN4, RFC4, PRPF19, ISCA1, HUWE1, UQCRC1, PRR11,
COX14, SEC13, RBBP6, SLC39A9, SOD1, CTU2, CAB39, UTP15, FOSL1, OXA1L, RADX, NOC2L, ABCA2, DRG1, TAF9B, METTL16, MECR, TAF6L, PSMC1, KIF20A, SNRPB, RPF1, NSUN4, ATR, CSNK2B,
SKA3, MAT2A, CMTR1, ZC3HC1, AQR, CENPX, MRPS7, LRPPRC, GCN1, COL1A1, WARS1, RPIA, MRPS26, YEATS4, SMC1A, BAP1, TUT1, URB2, OXCT2, GTF2A1, CCDC6, SUDS3, VPS35, RPL15, MCRS1,
UBR5, PPP1R11, GET3, MRPS21, ABCE1, MRPL34, SH3GL1, PRKAG1, POLR2E, GFI1B, RPAP1, COMMD2, RPL10, OTUD4, MRPS22, COA3, MOB4, CZIB, NR2C2AP, ZNF622, LYRM4, GMPS, CFDP1, TSR2, POLR3D,
CSAD, MRPL18, FCGR1A, NUP155, TSLIG1, COA7, CNBP, DPY30, NUDCD3, BCS1L, FANCF, IQGAP3, TBL3, LTV1, EIF2B2, MDN1, PDPK1, CUL3, MED8, TOP2A, MSX2, SGO1, CACFD1, MFN2, HARS2,
ORC2, SPOCD1, RERE, TYMS, TSPAN9, SPSB3, MICALL2, CDC42, POLR2F, WDR25, RAD1, THOC6, MEAF6, HEMK1, GTPBP10, GNL2, EIF5, NDUFAF8, ZMYND19, RBFA, FURIN, YARS2, RBM48, LRRC23, AIRIM,
UBE2C, LSM7, SDHB, SBNO1, RAD17, PSMD3, DHFR, APOF, GEMIN4, INO80B, TMX2, A2M, PFN1, CEP192, VMA22, PIH1D1, SPEN, YBEY, INTS8, ANXA7, CCDC183, TRMT61A, MCM3AP, ZMYND10, PSMG4,
PHC1, ATP6V0D1, RCC1L, RPLP1, SLC25A3, NAA15, SARDH, DENND10, XRCC3, RXRA, ITGAV, RPS3A, PPOX, HSF1, KBTBD2, PFDN6, MBTD1, EXOSC6, NPLOC4, MED11, FAM120A, EXT1, DPH7, DCAF13, SMG5,
IDH3A, RPL19, XRN1, FBXW5, PHPT1, GNB1L, ANTKMT, WDR4, NELFA, EFTUD2, MAN1B1, ALDOA, GEMIN2, PAIP1, RTF2, ERCC6L, ZBTB17, TRNT1, PFKM, POLR2I, VPS72, SUPT4H1, MALSU1, RPUSD3, MAPT,
PFDN1, POFUT4, HSCB, NOTUM, SFR1, TBCD, TAF11, TNPO1, ASB6, EXOSC9, KIF23, DDX47, PTPMT1, GEMIN7, ANKRD52, GSPT1, MCM5, PWP2, RPS19BP1, DNA2, BRIX1, DNAJA1, MRPL3, PDE12, AHCTF1,
COPB2, FDXR, LSM12, CARS2, INTS2, ANAPC5, PRELID1, PNKP, NUP62, ARHGDIA, KANSL3, PARL, COX11, TAF10, MPP3, NSMCE1, DEXI, KRTCAP2, PLS3, PDRG1, HAUS6, CATSPER1, GRSF1, STAT5A, MED7,
TRRAP, LIN28B, MNAT1, RPL37A, RABL6, STAB1, MMGT1, MRPL51, ATP5PD, RPS8, SRSF11, RICTOR, BUB1B, VENTX, RPP38, POLR1G, ENTR1, FCF1, PLEKHM1, CBLL1, SARS2, PSMD8, MRPS35, VPS52, NDUFA11,
EME2, ZZZ3, NFATC2IP, PSMC3IP, PDCD7, ZNF236, TRNAU1AP, COPE, PELO, MED12, GOSR2, TEN1, TXN2, SKA2, MLF2, EIF1AD, CNKSR2, VCP, HMBS, NEDD8, GTSE1, SEC61B, INPP5E, NDUFAF3, ZW10,
SPC24, RPUSD4, NOL12, OXLD1, RPL7A, RNASEH1, PRPF31, PI4KB, HIGD2A, RPL41, SMG6, TTI2, UBAC1, CARD19, ENTPD8, TADA1, POLR2K, SNU13, P2RX1, MRPL50, MRPL43, CTR9, MRPL22, C1D, PIAS4,
TOR1A, MAP4K2, NDUFB2, MED27, PWP1, PPIH, KPNA4, PPRC1, EFNA4, NDUFC1, DDX52, IGBP1, ERAL1, POLE, CDK2AP1, COQ5, MED25, INTS13, POLR1H, TANGO6, SPRTN, BUB1, NOP56, OPRD1, GADD45B,
MARCHF9, NAPG, TBCE, BHLHA15, POLR3E, SNX17, AGPAT2, CLTC, FANCC, GNL3L, TUBA1C, CMPK1, MTHFD1, ITGB1, RBMX, STAMBP, WDHD1, COX17, GTF2B, CSF3, NUCLEOLIN, CLCC1, NDUFB8, CCAR1, RRP15,
SLC38A2, PMEL, CRNKL1, CAPZB, NCAPG2, TLN1, NDUFB4, P2RX2, PAK1IP1, IDI1, HNRNPL, EMC1, NDC1, IKBKG, GART, SFSWAP, TOP3A, YTHDF2, PMPCB, PRDX4, HIP1R, SLC39A5, RHBG, SSR1, DOHH,
CFAP20, SRRM1, BRMS1, NCSTN, ATP6AP2, SFPQ, MZF1, MEN1, YY1, AGAP2, TAF6, STAC3, MTIF2, TLCD1, COX6B1, LAMTOR5, FAM149B1, MRPL4, DPH5, STX18, MCM6, C9orf78, B4GALT7, SLITRK5, RHBDF1,
MAP3K11, ATN1, TRIM46, KAT8, STIP1, HIRA, RPN2, USE1, ADCY6, PTK2, C19orf53, KCNT1, CXorf58, ESPN, FAAP100, NFYC, FIP1L1, AAAS, LSM5, SUGT1, GAR1, SF3A1, KLF16, ACO2, GTF2H1,
R3HDM2, HEBP1, TKT, ARPC4, ZNF830, POP7, SYNGR3, MRPL42, DDX28, DPM2, PRKRIP1, VPS25, RPL32, COX10, TAF3, FAM230A, PIM1, SNRNP35, MEPCE, UBE2J2, TUBGCP5, PPP6C, SRSF2, SSR3, PIK3C3,
TRMT6, DNAJB6, PSMD13, HBZ, DNTTIP2, DDX39B, GPI, KIAA1143, ECHS1, MCPH1, ABHD17A, C10orf53, ORC1, PRIM1, NFE2, PSMD9, WNT1, MORN3, SCYL1, COA6, RAMAC, DIABLO, BRCC3, CELA1, ZDHHC18,
COMMD3, NUP37, MRPS28, HAPLN2, GCSH, DTYMK, PITRM1, RPAP2, DHX38, MRPL11, ROM1, DCAF7, FOXH1, IMMT, KMT5A, NUDT17, NSD1, PRP4K, SP2, REXO1, COQ4, MUC1, TRMT5, TTI1, LPAR2,
SHE, BRCA1, NIT1, SGF29, TMEM242, YKT6, ZNF595, CIMIP2A, SAPCD2, CHD1, DDX54, EEFSEC, TERF2, PSMD6, PGK1, AURKA, GGPS1, CYP27B1, OTOP1, ATP6V1F, AVIL, PRRC2A, FXYD6, AKIRIN2, EXTL1,
MEIOB, PDE4DIP, JMJD6, PA2G4, GPR137C, XTBD1, HCFC1R1, CAMSAP1, NT5C1A, LAS1L, CLASRP, SUSD3, FAM3C, USP39, NUP188, PTCH1, MRPL24, MRPL40, ERCC1, SURF6, STUB1, PYM1, NSMCE2, COPS4, MRPL48,
UBE2O, B4GALNT1, SSNA1, POLA1, PCNP, REST, NPL, PPP1R1A, RAD51B, TBC1D10B, TRUB2, RAB11FIP3, TMEM259, RNF208, RIOK3, SRP68, BCCIP, SEH1L, DGCR8, ATIC, SP1, SMARCA5, INHBE, OXSM, SETD1B,
TRIAP1, GPR162, SRRT, FOXK2, PDZK1, GADD45GIP1, KIF5A, RFC5, PARP3, HJV, TMEM79, RPS29, RPS27, USP5, ANAPC13, SOAT2, PPP1R26, PALM, MED20, SLC35A1, RPL5, KREMEN2, ACLY, ATF7, POLA2,
HACE1, NRDE2, FBRS, SDHA, ETFBKMT, HEXIM1, HECTD3, UNC13D, SYF2, EIF1AX, USF2, KCNC4, ANLN, EIF2S2, RHOD, ALX3, TTC1, HOXC12, TAMALIN, ACVRL1, PIGQ, DOLK, HAUS5, SKP1, RNASEH2C,
FRS2, SNAPC3, PRUNE1, HTATSF1, WDR70, NMD3, SUPT5H, MRPL49, VMA21, PNRC2, TRAF4, MXRA8, EP400P1, SSR4, SMARCC2, EAF1, PDK3, PPP1R35, CLIC3, SOX18, NELFB, PHF2, TUSC2, SIRT7, TMEM230,
RHOG, XRN2, CACNB3, TBCC, CDC23, EFNA3, SOX10, RBM8A, GATAD2A, SPCS3, RCC1, PFAS, PGS1, COG1, CRKL, COXFA4L2, HAGH, ISCA2, MLST8, TSLIG3C, RMI1, SPATA31J1, RHEB, DLST, CAMK2G,
SLC18A3, AC007431.1, LINC02875, ADPRS, CALML6, NAF1, GTF2F2, CFAP97, TUBGCP2, METRN, GZMM, CHMP1A, SASS6, STAU2, PRSS27, MEMO1, SIPA1, STIL, RBM15, HGS, PPP2R1A, COPS3, MYBBP1A, RNF40, SRFBP1,
NOL8, ACVR1B, LCNL1, WBP1, EXOC3, UBA2, TAF4, CCDC43, RPS12, FRAT1, HECTD1, MINDY1, NDUFS1, WTAP, COX20, RGS11, CEMP1, TRAF7, ACTR6, POLR1E, PTBP1, ZWINT, TMEM167A, POLR2A, MMS19,
INTS1, PTGDR, PAF1, NRL, MATK, INTS14, FDX2, PZP, SKIC8, VBP1, WNT5B, CHTF18, UBA1, TIMM29, UTP14A, CTBP2, BRK1, PALB2, HS6ST1, SAT1, RFT1, PSMC2, RNPC3, MRPL47, BTAF1,
ARPC2, EAPP, ERCC3, SEMA3G, ENSA, NOTCH2NLA, PLEKHD1, SLC35B2, VCF1, MAPK8IP3, KCNH3, RSU1, XAB2, FDX1, C8G, PLA2G12A, DDX42, PLEKHG6, CDC20, ELMO2, OTUD5, MIB1, RPL39, ACAP3, ITGA10,
CIAPIN1, PIGH, TRAF2, DDX20, MIOS, CCDC12, TRA2A, MRPS18A, SEC63, TSPAN4, ATP6V0B, BEST4, DCLRE1B, EXD3, KIF22, USH1G, PPM1H, BRPF1, SRCAP, POT1, GID4, OASL, CYP17A1, C12orf71, CATSPERZ,
TNS2, FAM106A, B3GAT3, NDE1, ADAMTSL4-AS1, PTDSS1, BRD2, LTB4R2, ZC3H18, DBF4B, COX15, DHX30, TEAD1, CORO1C, SMC2, KCMF1, ANXA9, PEX39, LIN52, MYO15A, TIPRL, MED23, CARD9, TMEM52, DRGX,
ATP6V1G1, BRD4, ARNT, SINHCAF, RHOQ, SYCE2, RTBDN, RNASEH2A, BCAS2, SCD, TIMMDC1, KIF14, TELO2, PFDN5, ENKD1, PCBP2, PISD, MAF1, TIMM13, SLBP, RRAS2, CELSR3, PCNX3, MSRB1, PPIL2,
NUP160, PARD3, HDAC5, SERBP1, MRPL9, CALR3, REXO2, DLGAP5, CEP57, PRR12, INTS10, MAD1L1, NDUFB5, IQCH, TPSG1, UXT, LSR, KCNK16, ZNHIT6, TEPSIN, MED31, KATNB1, SCNM1, WASHC2A, ATP5MK,
ZNHIT1, DNAJC8, XRCC1, LRRC73, CACNA1H, DNAJA4, SNRPD3, CHMP6, MBD3, PIP5K1A, COL8A2, SRPRA, HPD, DVL1, DBH, FOXM1, ZNF213, EXOSC10, EIF5A, WWTR1, ASPSCR1, GABPA, FANCA, GFER, PET100,
AQP6, PMF1, ADM5, FSCN2, PSMC4, PNO1, YIF1A, POP1, TTC4, SRF, HCAR1, MTO1, NIPBL, OR2C1, TMEM250, GTF3C1, PDCL3, SLC50A1, HIGD1B, C10orf71, MORN4, HSP90B1, FAAP20, SEM1, GRWD1,
FBXL16, PSMF1, BCL2L12, RPLP2, CELF5, WASF2, GHDC, TMA16, COPZ1, CDK2AP2, PET117, BABAM1, SPATA20, CFB, CENPA, ALG14, SKA1, MON1A, STAG2, ILF3, PAXX, ACKR5, ZWILCH, PSMD1, NUP42,
RPS27A, UQCC2, BUD23, LRRC41, APOLD1, TMEM53, DRAP1, OR10AD1, MOGS, TRIO, PLCE1, DNAJC19, TBC1D30, PLEKHG2, ARIH1, COA5, BICDL2, RTF1, PAXIP1, LDB1, MYG1, UQCRC2, FAM32A, COMMD5, KAT5,
ACAD9, SRP72, SLFNL1, DENR, GPR61, TSACC, SHARPIN, MSMB, RSAD1, CLP1, UQCRB, DROSHA, WDR26, FMC1-LUC7L2, TRMT10C, CD69, DNM2, TOMM20, HSPB9, GLTP, CAND1, DNASE1, TOR3A, MRPS24, WDR62,
TRIM43, TAF1A, TMCO6, BRF2, HSPB7, GIPC3, RAB43, RPS6KB1, MEFV
